LJP009 HCC515 24H-saracatinib-0.37
Homo sapiens, Enrichr library LINCS L1000 Chem Pert

Set type: genes differentially expressed after treatment with a drug or compound
Resource: https://clue.io/

Up-regulated or higher (55):
ADCY1, ANPEP, ANXA6, ATP1A1, BTN3A2, CHI3L1, CTSB, CTSH, CTSL, CXCL8, DPYSL3, EMP3, ETS2, FOSL1, GLIPR1, GMPR, GNPDA1, GPATCH8, GREM1, HLA-E, HOXB2, HP, HPSE, IGL, ITGA5,
JPT2, KYNU, LAMP2, LTF, LY96, MEIS1, MLPH, MMP12, NEU1, NPC1, NPC2, OGDHL, PHLDA1, PHLDA2, PLA2G4A, PLIN2, SERPINA5, SGCB, SLC19A2, SLC2A3, SORD, SPP1, SRPX, STC1, STEAP1,
SUN1, SYNJ2, TMEM158, VAT1, WFDC2

Down-regulated or lower (40):
- TBL1XR1 (TBL1X/Y related 1)
- TMEM100 (transmembrane protein 100)
- RHOBTB1 (Rho related BTB domain containing 1)
- C6orf62 (chromosome 6 open reading frame 62)
- TUBB (tubulin beta class I)
- CXCL14 (C-X-C motif chemokine ligand 14)
- GNAL (G protein subunit alpha L)
- GSE1 (Gse1 coiled-coil protein)
- GALNT14 (polypeptide N-acetylgalactosaminyltransferase 14)
- EFEMP1 (EGF-like fibulin extracellular matrix protein 1)
- SLC4A4 (solute carrier family 4 member 4)
- SRI (sorcin)
- HSPA8 (heat shock protein family A (Hsp70) member 8)
- CDKN2C (cyclin dependent kinase inhibitor 2C)
- EZH2 (enhancer of zeste 2 polycomb repressive complex 2 subunit)
- SOX11 (SRY-box transcription factor 11)
- ASPM (assembly factor for spindle microtubules)
- KIF11 (kinesin family member 11)
- CRYAB (crystallin alpha B)
- NEB (nebulin)
- GULP1 (GULP PTB domain containing engulfment adaptor 1)
- TYMS (thymidylate synthetase)
- HSPA2 (heat shock protein family A (Hsp70) member 2)
- SLC75A1 (solute carrier family 75 member 1)
- H2AX (H2A.X variant histone)
- EIF5 (eukaryotic translation initiation factor 5)
- CRIM1 (cysteine rich transmembrane BMP regulator 1)
- IMPA2 (inositol monophosphatase 2)
- CPS1 (carbamoyl-phosphate synthase 1)
- TOP2A (DNA topoisomerase II alpha)
- VAMP8 (vesicle associated membrane protein 8)
- YWHAE (tyrosine 3-monooxygenase/tryptophan 5-monooxygenase activation protein epsilon)
- KIF14 (kinesin family member 14)
- TPM1 (tropomyosin 1)
- PTCH1 (patched 1)
- HSPD1 (heat shock protein family D (Hsp60) member 1)
- LIMCH1 (LIM and calponin homology domains 1)
- VDAC1 (voltage dependent anion channel 1)
- PRKACB (protein kinase cAMP-activated catalytic subunit beta)
- WDR7 (WD repeat domain 7)
